Organism: Homo sapiens
Source: Harmonizome dataset CMAP Signatures of Differentially Expressed Genes for Small Molecules
Set type: small molecule perturbation
Association: gene-small molecule associations by differential expression of gene following small molecule perturbation
Measurement: gene expression by microarray

Increased expression (97):
ABCG4, ACAN, ADD3, ANKMY1, ANXA2P2, APP, AQP8, ARRB2, ATF7IP2, BCAT1, BMAL1, C14orf93, C21orf91, CACNA1A, CAMK1G, CASP8, CCN3, CDC37L1, CHAF1B, CHPF2, CKMT2, CNP, CNTN1, COPS2, DCAF15,
DEAF1, DMAC2, DPH2, DUS2, ELK1, EVI5, FANCF, FASTK, FBXL6, FBXO42, FZD7, GLB1L2, GNL3L, GON4L, GUCA1B, HDAC5, HMGA2, HNRNPU, HPS1, HYAL2, ITGB7, KCNS1, KLF6, KLHL18, LPAR1,
LRP12, MAP3K7CL, MBOAT7, MCC, MED20, METTL13, MRPL12, MST1, NPIPB3, NUDT2, PAFAH1B3, PATZ1, PKP3, PLA2G6, PLEK2, RCE1, RHOT2, RNASE3, RNF24, RPS2, SALL2, SF3B3, SIDT2, SLC2A3, SLC4A7,
SLC6A8, SNX19, SOX4, SRD5A1, SYNGR1, TBL1X, TCTN1, TDRD3, TMED9, TNFRSF21, TRRAP, TTC3, TUSC2, UBE2O, VENTX, WDR13, WIZ, WT1, ZKSCAN1, ZMYM1, ZNF24, ZNF248

Decreased expression (98):
- EXOSC9 (exosome component 9)
- TOPORS (TOP1 binding arginine/serine rich protein, E3 ubiquitin ligase)
- HACD3 (3-hydroxyacyl-CoA dehydratase 3)
- CCDC47 (coiled-coil domain containing 47)
- GPRC5D (G protein-coupled receptor class C group 5 member D)
- SNHG3 (small nucleolar RNA host gene 3)
- CD151 (CD151 molecule (Raph blood group))
- GNAZ (G protein subunit alpha z)
- TMEM156 (transmembrane protein 156)
- ADORA3 (adenosine A3 receptor)
- PELI1 (pellino E3 ubiquitin protein ligase 1)
- BRD9 (bromodomain containing 9)
- TTC31 (tetratricopeptide repeat domain 31)
- NXF3 (nuclear RNA export factor 3)
- TUBG1 (tubulin gamma 1)
- PPP1R13L (protein phosphatase 1 regulatory subunit 13 like)
- MTHFS (methenyltetrahydrofolate synthetase)
- DECR2 (2,4-dienoyl-CoA reductase 2)
- MAGEF1 (MAGE family member F1)
- FOCAD (focadhesin)
- CSTF3 (cleavage stimulation factor subunit 3)
- TMEM14A (transmembrane protein 14A)
- SERPINE2 (serpin family E member 2)
- DRC8 (dynein regulatory complex subunit 8)
- BAP1 (BRCA1 associated deubiquitinase 1)
- FGL1 (fibrinogen like 1)
- GRM6 (glutamate metabotropic receptor 6)
- CSAD (cysteine sulfinic acid decarboxylase)
- MYNN (myoneurin)
- C1orf216 (chromosome 1 open reading frame 216)
- FADS2 (fatty acid desaturase 2)
- BCL7C (BAF chromatin remodeling complex subunit BCL7C)
- MRPS15 (mitochondrial ribosomal protein S15)
- NECAB3 (N-terminal EF-hand calcium binding protein 3)
- BTK (Bruton tyrosine kinase)
- C1QTNF1 (C1q and TNF related 1)
- MTG1 (mitochondrial ribosome associated GTPase 1)
- RHOH (ras homolog family member H)
- PNOC (prepronociceptin)
- PODNL1 (podocan like 1)
- MGC12488
- NUDT9 (nudix hydrolase 9)
- HIRA (histone cell cycle regulator)
- CNPY3 (canopy FGF signaling regulator 3)
- TMEM242 (transmembrane protein 242)
- TIMM10B (translocase of inner mitochondrial membrane 10B)
- WRN (WRN RecQ like helicase)
- OGDH (oxoglutarate dehydrogenase)
- TRIM9 (tripartite motif containing 9)
- DDHD2 (DDHD domain containing 2)
- DSN1 (DSN1 component of MIS12 kinetochore complex)
- PWP2 (PWP2 small subunit processome component)
- C1orf35 (chromosome 1 open reading frame 35)
- GPR27 (G protein-coupled receptor 27)
- TYW2 (tRNA wybutosine-synthesizing protein 2)
- ATXN2 (ataxin 2)
- PGAP4 (post-GPI attachment to proteins GalNAc transferase 4)
- NUBP2 (NUBP iron-sulfur cluster assembly factor 2, cytosolic)
- PLEKHM2 (pleckstrin homology and RUN domain containing M2)
- ARHGAP10 (Rho GTPase activating protein 10)
- MBTD1 (mbt domain containing 1)
- ZNF189 (zinc finger protein 189)
- ACP6 (acid phosphatase 6, lysophosphatidic)
- HERC5 (HECT and RLD domain containing E3 ubiquitin protein ligase 5)
- TSR2 (TSR2 ribosome maturation factor)
- ROBO4 (roundabout guidance receptor 4)
- TFPT (TCF3 fusion partner)
- NDUFB6 (NADH:ubiquinone oxidoreductase subunit B6)
- CRTAP (cartilage associated protein)
- TOE1 (target of EGR1, exonuclease)
- TOMM22 (translocase of outer mitochondrial membrane 22)
- RCL1 (RNA terminal phosphate cyclase like 1)
- ORC2 (origin recognition complex subunit 2)
- LRRC42 (leucine rich repeat containing 42)
- CCDC91 (coiled-coil domain containing 91)
- B4GALT2 (beta-1,4-galactosyltransferase 2)
- SH3GL1 (SH3 domain containing GRB2 like 1, endophilin A2)
- RHPN1-AS1 (RHPN1 antisense RNA 1)
- HSPBAP1 (HSPB1 associated protein 1)
- PARP12 (poly(ADP-ribose) polymerase family member 12)
- ECM1 (extracellular matrix protein 1)
- TMPRSS6 (transmembrane serine protease 6)
- FKTN (fukutin)
- APOBR (apolipoprotein B receptor)
- ASAP1-IT1 (ASAP1 intronic transcript 1)
- TUBA4B (tubulin alpha 4b)
- SELP (selectin P)
- MEST (mesoderm specific transcript)
- SLC22A14 (solute carrier family 22 member 14)
- DYNC1LI1 (dynein cytoplasmic 1 light intermediate chain 1)
- PRR14L (proline rich 14 like)
- ASTE1 (asteroid structure-specific endonuclease 1)
- SMARCAL1 (SNF2 related chromatin remodeling annealing helicase 1)
- NINJ1 (ninjurin 1)
- LRRK1 (leucine rich repeat kinase 1)
- MRPL49 (mitochondrial ribosomal protein L49)
- CTSK (cathepsin K)
- GNG3 (G protein subunit gamma 3)

Gene list: phenindione-1718
